LJP005 BT20 24H-geldanamycin-3.33
Homo sapiens, Enrichr library LINCS L1000 Chem Pert

Set type: genes differentially expressed after treatment with a drug or compound
Resource: https://clue.io/

Up-regulated or higher (59):
ENPP2, FTH1, MSMB, HSPA6, IDO1, SORL1, CTSO, SCGB2A1, TARP, TM9SF3, PLEKHB2, TMEM45A, SC5D, CCDC28A, SRGN, MME, PLA1A, GPNMB, PPP1R3C, QPRT, BCL6, TSC22D3, KLHDC10, CITED2, CDK19,
HSPD1, PLK1, C1orf54, SEC22B, RGCC, NPTX2, OXTR, HSPB8, CCL20, SLC35A3, DNAJB1, CHN1, DLK1, BAG3, CXCL9, FGG, HOXB2, COL1A2, SFTPC, AHSA1, CHI3L1, XIST, AURKA, SLPI, SIK1,
ITGBL1, PRUNE2, HSPA1A, HSPA8, MFAP5, C1QB, C1QA, ZNF331, P4HA1

Down-regulated or lower (73):
SLC39A4 MARCKSL1 ITM2A HLF PTGER2 CYP1A1 CHRDL1 TM4SF1 SERPINB1 LIF FHL2 FHOD1 DUSP5 G0S2 SRSF1 IER3 LMNA SET ITGA6 ITGB1BP1 IGFBP6 ASPH CD36 JCHAIN GFOD1
HMOX1 GNG11 PRKCD F2RL1 VCAN ZEB2 FOSL1 KLF6 IGL PDGFRA SERPINB6 S100A12 TPM1 LMCD1 POLE2 SERPINE2 DTL NPDC1 PLGRKT PALLD LIMCH1 TFPI2 PNP S100A10 ABCA8
TKTL1 NRIP1 RBM34 ALDH1A3 APPBP2 SCAND1 LRP8 EDNRB GALE ABCC3 NPY1R FABP4 PLCB3 CDK4 DLX2 PHLDA2 CDC45 MTSS1 DUOX2 MMD NQO2 ANXA3 PPBP
